# GSE184210 0 V 1 GLUCAGON MOUSE

Organism: Mus musculus
Source: Enrichr library RummaGEO DrugPerturbations 2025
Set type: genes differentially expressed after treatment with a drug or compound
Resource: https://rummageo.com/

Up-regulated or higher (984):
Aaas, Aacs, Aars1, Abcb1b, Abcc4, Abhd17c, Abhd4, Abraxas2, Acaca, Acadm, Acer3, Acox1, Acsl3, Acsl5, Acvr1b, Acy1, Adar, Adck1, Adgrv1, Adi1, Adm, Adora2b, Aebp2, Aen, Agpat3,
Agtrap, Akain1, Akap1, Akap12, Akna, Aldh1l1, Aldh5a1, Aldoc, Aloxe3, Als2cl, Ampd3, Ank2, Ankrd33b, Ano10, Ano9, Anxa2, Areg, Arf6, Arfrp1, Arhgef2, Arl14ep, Arl8a, Armc5, Arnt2, Arsa,
Asah1, Ascc2, Asdurf, Atf3, Atf5, Atg16l2, Atic, Atosa, Atp1a3, Atp1b3, Atp6v0b, Atp6v0d1, Atp6v1b2, Atp6v1c1, Atp6v1d, Atp6v1e1, Atp6v1g1, Atp6v1h, Rad54l, Atxn2, Avpi1, Axin1, Axin2, B2m, Bcas2,
Bcl2l1, Bcl6, Bcl7a, Bex2, Bex4, Bhlhe40, Bhlhe41, Bid, Bmp2k, Bod1, Brd1, Brdt, Bri3bp, Bst2, C1qbp, Cacna1b, Caprin2, Carmil3, Cars1, Casp2, Casp9, Catsperd, Cbln2, Cc2d1b, Ccdc120,
Ccdc13, Ccdc136, Ccdc14, Ccdc22, Ccdc32, Ccdc57, Ccdc88c, Ccdc93, Ccng1, Ccni, Cct4, Cd24a, Cd40, Cd63, Cdan1, Cdc23, Cdc37, Cdc42bpg, Cdc42se1, Cdk15, Cdkn1a, Cdr2l, Cdv3, Cdyl, Cebpb,
Cebpg, Cenpu, Cep162, Cep170b, Cep250, Cep43, Cep83, Cers2, Cers5, Cgn, Chaf1b, Chchd10, Chek2, Chfr, Chka, Chmp2b, Chmp3, Chsy1, Clcn6, Clcn7, Cldn1, Cln5, Cln6, Cln8, Clta,
Cnn3, Cnnm1, Cnot12, Cnot9, Cnppd1, Cnrip1, Cntnap1, Commd10, Commd3, Commd8, Comtd1, Coprs, Cops7b, Coro1b, Coro7, Cox7a2l, Cpeb1, Cpped1, Crat, Creg1, Crot, Crtc3, Cry1, Cryz, Cs,
Csf1, Csnk1e, Ctdspl, Ctns, Ctr9, Ctsb, Ctsd, Cttnbp2, Cyb5r1, Cyp51, Dact1, Daglb, Dazap2, Dbr1, Dchs1, Ddias, Ddit4, Ddit4l, Ddx21, Ddx27, Ddx56, Degs1, Depdc7, Derl1, Dgkq,
Dglucy, Dhcr24, Dhcr7, Dhtkd1, Dhx16, Dipk2a, Dmac1, Dnajc11, Dnase1l3, Dock10, Dolk, Dph2, Dpp7, Dpy19l1, Drp2, Drc1, Dsc2, Dsn1, Dtnbp1, Dtx2, Dusp15, Dusp16, Dusp3, Dusp8, Dvl2,
Dync1h1, Dyrk3, Dzip1, E2f5, E2f8, Edaradd, Eef1a1, Eef2, Eeig2, Eftud2, Ehmt1, Ei24, Eif3f, Eif4b, Elovl1, Elovl4, Elovl6, Elovl7, Eme1, Enc1, Enpp5, Hlf, Epb41l3, Epha5, Ercc4,
Ercc5, Esrra, Etnk2, Ets2, Ezr, F11r, Fads1, Fam131b, Fam50a, Fam53c, Fam76a, Fars2, Fasn, Fastkd2, Fbxl18, Fbxl5, Fbxo10, Fbxo27, Fbxo30, Fbxo34, Fbxo40, Fbxw2, Fchsd1, Fdps, Fem1b,
Fig4, Fiz1, Flcn, Fmn2, Fnbp4, Fnip2, Foxn3, Foxo3, Frmd8, Frrs1, FTL, Fuca2, Rufy3, Fyn, Fzd5, Gabrq, Gad1, Gak, Galk2, Garin1a, Gas2, Gdap1l1, Gdf11, Gga2, Ghitm,
Gigyf1, Gins3, Glipr2, Glmp, Gmnn, Gnpat, Gnpda1, Got2, Gpnmb, Gpr137c, Gpt2, Grina, Grn, Grpel2, Grwd1, Gtf2h1, Gtse1, Gulp1, Gyg1, H2az1, Habp4, Hacl2, Hcn4, Hectd3, Helq,
Hepacam, Hexa, Hexb, Hgsnat, Hmces, Hmgxb3, Hmox1, Hnrnpa1, Hnrnpf, Homer3, Hook2, Hpgds, Hps3, Hps4, Hps5, Hrk, Hs1bp3, Hscb, Hsd17b7, Hsdl1, Hsp90ab1, Hspa9, Hspd1, Icam1, Idh2,
Idh3b, Idi1, Idua, Ier3, Ifi30, Ifngr2, Ift172, Ift81, Igbp1, Ikbkb, Il15ra, Il4ra, Ilrun, Inka2, Inpp4a, Inpp5e, Insig1, Ip6k1, Irak1bp1, Irf9, Ist1, Itgb1bp1, Bri3, Itpkc, Jph1,
Jph3, Jun, Kansl3, Kat14, Kcnc3, Kcnj4, Kcnq4, Kctd15, Kctd6, Kdm4a, Kdm6b, Kdsr, Khnyn, KIAA0930, KIAA1217, Kif1a, Kif1c, Klf10, Klf4, Klf6, Klf9, Klhl30, Klhl8, Kmt2b, Kmt5a,
Kremen1, Kxd1, Lacc1, Lactb2, Lamc1, Lamp1, Lamtor3, Laptm4b, Lck, Lct, Ldhb, Ldlr, Ldlrad1, Ldlrap1, Leprotl1, Letmd1, Lgals3, Lhfpl2, Lhfpl4, Lima1, Llgl1, Lonp1, Lonrf3, Lpar2, Lpcat1,
Lpin1, Lpin2, Lpl, Lrpprc, Lrrc42, Lrrfip1, Lsm10, Lsm11, Lsm14a, Lss, Lurap1l, Lzic, Mafg, Mafk, Bap1, Map2k1, Map3k15, Map3k20, Map4, Mapk4, Mapk7, Marchf5, Matn2, Mcoln1, Mdm2,
Mdn1, Med17, Med22, Med28, Mettl13, Mettl6, Mfsd1, Mfsd11, Mgat4b, Micu1, Mis18a, Misp3, Mknk2, Mkrn2os, Morn4, Mospd1, Mpc1, Mreg, Mroh1, Mrpl45, Mrpl9, Mrps6, Msantd3, Msmo1, Mtmr3,
Mtpap, Muc3a, Mul1, Mvd, Mybbp1a, Myd88, Myo18a, Myo9b, Myorg, Naa40, Nab1, Nabp1, Nae1, Nagpa, Nalf2, Nampt, Nap1l1, Napsa, Nars1, Nars2, Nat10, Nck2, Neil2, Neurl1a, Nfe2l2,
Nfkb2, Niban1, Nip7, Nkx3-1, Nmd3, Noa1, Nom1, Nop14, Nop2, Nova1, Npas3, Npc2, Npepps, Npm1, Npm3, Nr1d1, Nrcam, Nrip1, Nrp2, Nsa2, Nsdhl, Nucleolin, Nudt19, Nup188, Nup54,
Nup93, Nvl, Nyx, Ogdhl, Opcml, Optn, Osbpl1a, Otud7a, P2rx4, Pabpc1, Pabpc4, Pacc1, Pacs2, Pafah2, Palb2, Pals2, Pank2, Paqr7, Pard6b, Parp10, Parp3, Parp9, Patl1, Pawr, Paxip1,
Pbx4, Pcgf6, Pcsk9, Pdcd2l, Pdha1, Peli3, Pes1, Pex11b, Pfas, Pfkp, Pgap4, Pgap6, Pgpep1, Phf10, Phf23, Phlda1, Phlda3, Phyhip, Pi4kb, Pid1, Pidd1, Pierce1, Pigq, Pip4k2c, Pip4p1,
Pip4p2, Pip5k1a, Pitrm1, Pak1, Pkn1, Pkp4, Plbd2, Plek, Plekha7, Plekhf2, Plekhg5, Plekhm1, Plekho2, Plin2, Plk2, Plpbp, Plpp2, Plxna1, Pmm1, Poglut2, Poglut3, Pola2, Pole3, Polr1a, Polr1b, Polr1d,
Polr2m, Polr3c, Ppargc1b, Ppif, Ppm1a, Ppp1r8, Ppp4r1, Ppt1, Prcp, Prkab2, Prkcd, Prkd3, Prmt3, Psat1, Psrc1, Ptdss2, Ptk2b, Ptp4a1, Ptpn21, Ptpn23, Ptprm, Pum3, Pus7, Pusl1, Pwp2,
Pwwp2b, Rab22a, Rab35, Rab3il1, Rab43, Rab7, Rabggtb, Rad50, Rad51ap1, Rad51d, Rad9a, Rala, Rara, Rarb, Rasd2, Rasgef1a, Rassf6, Rbm38, Rbm43, Rbm45, Rcor2, Rdh11, Rdh13, Recql4, Rela,
Relb, Rell2, Rem2, Repin1, Rere, Retreg1, Retreg2, Retreg3, Retsat, Rev1, Rgs5, Rgs7, Rhbdd1, Rhbdf2, Rhbdl3, Rhob, Rhoq, Rhpn2, Rims3, Ripk2, Rlf, Rmc1, Rnf11, Rnf144a, Rnf145,
Rnf146, Rnf149, Rnf157, Rnf169, Rnf185, Rnf19b, Rnf213, Rnf227, Rorc, Rpia, Rpl13a, Rpl22, Rpl23, Rpl7, Rps4x, Rps6kl1, Rragc, Rragd, Rrp1b, Rrp36, Rrs1, Rsl1d1, Rsl24d1, Rspo1, Rtcb,
Rtel1, Rtn4, Rusc2, Rxylt1, Sae1, Samd9l, Samm50, Sap30, Sars1, Sav1, Scel, Sco2, Scpep1, Sdc4, Selenow, Sema6a, Septin3, Serac1, Sertad4, Sesn2, Sft2d1, Sgpl1, Sh3bp5l, Sh3gl2, Shmt1,
Sike1, Sinhcaf, Sipa1l1, Sirt2, Skap2, Slc12a9, Slc15a4, Slc16a1, Slc19a2, Slc20a1, Slc20a2, Slc22a15, Slc25a15, Slc25a19, Slc25a30, Slc25a36, Slc25a44, Slc26a1, Slc26a11, Slc35e3, Slc35e4, Slc35f6, Slc38a2, Slc38a7, Slc3a2,
Slc41a2, Slc44a2, Slc49a4, Slc4a2, Slc5a6, Slc61a1, Slc66a1, Slc66a3, Slc6a8, Slc6a9, Smad1, Smarcd2, Smg8, Smlr1, Smox, Smpd4, Smyd1, Snca, Snn, Snrpb, Snta1, Sntb2, Snw1, Snx12, Snx2,
Snx8, Sord, Sowahb, Sox11, Sp8, Spata2, Spats2, Specc1, Spg21, Spns1, Sppl3, Sprtn, Sptan1, Sptlc1, Sptlc2, Sqle, Srek1ip1, Srfbp1, Ssbp2, Ssrp1, St14, Stac2, Stard5, Stard9, Stat2,
Stat6, Stbd1, Steap1, Steap3, Stk38, Stmn4, Stmp1, Stx3, Stx7, Stxbp3, Sufu, Susd6, Svbp, Svil, Swap70, Sypl1, Syt12, Tacc2, Taf4b, Taf6l, Taok3, Tap1, Tbc1d1, Tbc1d17, Tbc1d20,
Tbc1d24, Tbc1d25, Tbc1d31, Tbc1d8, Tcf21, Tcp1, Tdrp, Tef, Tenm2, Tespa1, Tex10, Tex26, Tex264, Tgif1, Thg1l, Thoc1, Thumpd1, Tiam2, Tigd2, Timm44, Timm50, Timm8a1, Tlcd3a, Tmcc1, Tmco4,
Tmem123, Tmem135, Tmem151a, Tmem177, Tmem19, Tmem231, Tmem256, Tmem43, Tmem50b, Tmem51, Tmem97, Tmx2, Tnfaip3, Tnk2, Tnpo2, Tollip, Tom1, Tomm20, Tomm20l, Top3a, Tor3a, Tox3, Tpd52l2, Tpp1, Tpra1,
Trappc3, Trappc6a, Trim21, Trim24, Trim66, Trio, Trmt1, Trnp1, Trp53inp1, Trpm7, Tsc1, Tsc22d3, Tshz3, Ttc21b, Ttl, Ttll6, Txnl4a, Uap1l1, Ubap1, Ubap2, Ube2g1, Ube2i, Ube2q2, Ubp1, Ubtf,
Ucn, Urb1, Usp22, Utp14a, Utp15, Utp18, Utp4, Uvrag, Vars1, Vdac1, Vdac3, Vegfb, Vipas39, Vipr2, Vldlr, Vma22, Vopp1, Vps11, Vps18, Vps26a, Vps26c, Vps29, Vps33b, Vps36, Vps37b,
Vps41, Vps8, Vsig10, Vstm2b, WASHC2C, Wdfy1, Wdr12, Wdr36, Wdr62, Wdr81, Wdr91, Wdsub1, Wnt5b, Wwp2, Xkr9, Xpot, Xylb, Yars1, Ythdf2, Zbtb1, Zbtb2, Zbtb21, Zbtb43, Zc2hc1c, Zc3h10,
Zc3h11a, Zcchc2, Zfand1, Zfand2a, Zfand5, Zfp316, Zfp319, Zfp36l2, Zfp385a, Zfp46, Zfp503, Zfp592, Zfp62, Zfp622, Zfp629, Zfp655, Zfyve1, Zfyve26, Zfyve9, Zkscan17, Zmat2, Zmat3, Zmym6, ZNF317, ZNF623,
ZNF646, ZNF7, ZNF777, Zscan26, Zscan29, Zswim8, Zup1, Zxdc

Down-regulated or lower (971):
Sec24c, Cnst, Chrne, Pik3c2g, Abtb3, Cdo1, Calr, Ffar1, Inppl1, Tecpr1, Bcl11a, Pif1, Ubash3b, Rars2, Nucb1, Tmem154, Smim1, Lrrn2, Psmd7, Spp1, Prmt8, Ap1m2, Wdr5b, Baiap3, Hap1,
Slc66a2, Yipf7, Cthrc1, Sec31a, Tafa5, Sft2d3, Dusp23, Cbfa2t3, Samd11, Pomt2, Ankrd55, Hdac6, Cdhr1, Os9, Pomgnt1, Ppp2r5c, B4gat1, Txndc11, Serping1, Tnfrsf21, Gprc5b, Cacnb1, Ddc, Sez6l2, Nr2f6,
Zcchc17, Bace1, Copb2, Dnah9, Exoc3, Slc38a10, Tspan7, Txnl1, Hspb6, Adra2a, Ubxn8, Wdr6, Rnft2, Nab2, Ap3s1, Pnck, Atf6b, Nkiras1, Pdxp, Aard, Nipal3, Anxa6, Uroc1, Dlg4, Lrrc46,
Clptm1l, Mtcl1, Rpn1, Atg13, Ptger4, Tax1bp1, Ank, Nptx2, Klhl3, Cyth1, Ntn4, Rrm2, Cacna1h, Etv4, Ptprn, Igf2, Mageh1, F13a1, Lrrc41, Tcta, Prlr, Crybb1, Izumo4, Gpr45, Elp3,
Sec13, Ca11, P4ha2, Eeig1, Gnat2, Mpp2, Eef1akmt3, Irak2, Thra, Pink1, Clip2, Abcd1, Maged2, Gpc4, Elk3, Qsox1, Ddost, Itm2c, Golph3l, Sod3, Obsl1, Dscam, Inhbb, Inpp5f, Acsbg1,
Cc2d2b, Ywhaq, Slc44a3, Dclk1, Galns, Slc6a11, Harbi1, Gnaz, Grm2, Atp6v0e2, Arhgap18, Klhdc8a, Mlxipl, Mgat3, Creld2, Emilin1, Mturn, H13, Golga2, Csad, Gcnt1, Stx5a, Itga4, Unc5a, Fxyd6,
Etv5, Zkscan7, Ccer2, C2cd4c, Tle2, Pofut2, Mxd4, Lrrc17, Smim14, Nkx2-2, Qsox2, Hepacam2, Uba5, Tram1, Ckb, Galnt10, B3gnt3, Satb1, Dop1b, Pacsin1, Hdlbp, C2cd2l, Chga, Ccnb2, Kcnj11,
Gprasp2, Pde4b, Isl1, ZNF395, Slc9d1, Olfm1, Abcd2, Ovca2, Stox1, Rpn2, Paip2, C1qtnf1, Slc35e1, Col11a1, Cmas, Dpy19l3, Lyrm2, Tcp11l2, Pigs, Krtap17-1, Cdca3, Cog6, Ubald1, Tph1, Mogs,
Odc1, Kcnk9, Prss36, Dennd10, Rph3a, Lmo2, Mllt11, Prr29, Cltrn, Ryr2, Oplah, P3h1, Nnat, Cbs, Ing2, Ubfd1, Btbd17, Gucy2c, Hadh, Arhgef4, Vcp, Mbtps1, Ubr4, Fam174b, Tmem130,
Myadml2, Uggt1, Cerk, Nbr1, Ca8, Sardh, Septin6, Otop3, ZNF324, Sstr3, Srp68, Cyb5r3, Nans, Baalc, Rnf112, Frmd5, Tfg, Tmem65, Scgn, Snd1, Mapt, Ecd, Iqsec2, Plpp5, Lbh,
Esyt3, Ildr2, Ivd, Rapgef4, Gramd2b, Krt27, Slc16a6, Wbp1, Armc10, Ngly1, Pycr1, Cdk18, Slc45a4, Bhlha15, Anapc4, Ipo9, Aopep, Hspa5, Igf1r, Mapre2, Tubb4a, Sdf4, Fbp1, Kdelr2, Isyna1,
Cnih2, Ntrk1, Lyve1, Cdsn, Frem2, Rnf224, Fam98b, Rhobtb2, Srarp, Gfpt1, Mapk10, Ogfod3, Psmd1, Cckbr, Zswim9, Gprc5c, Reln, Xbp1, Arfgap3, Ncald, Slc39a11, Ctxnd1, Eid1, Hgfac, Bscl2,
Mpped1, Ufm1, Bckdk, Usp11, Slitrk6, Gmds, Cdc16, Ica1, Cxxc4, Amigo3, Tmem121b, Mpv17l, Ceacam16, Chgb, Terb2, Vat1l, Adgrg1, Dnaaf8, Cenpa, Apbb1, Edem1, Fgf1, Gc, Dnajc10, Cd274,
Rwdd4a, Wnt4, Ift57, Tm4sf4, Lyzl4, Creb3l2, Lrrtm2, Mbp, Insrr, Rbm20, Tcim, Sorcs2, Adgrl1, Smoc1, Apof, Tpgs2, Cd164l2, Cckar, Il1r1, P4hb, Nos1, Slc5a9, Prkcsh, Shisa2, Tmem163,
Rimbp2, Ciroz, Nanos2, Aagab, ZNF25, Slc43a2, RHCE, Tmed3, Rfk, Prkar1b, Scg5, Tns3, Iftap, Dnajb9, Fbxo16, Hnf4a, Col6a6, C2cd4a, Pitpnm3, Angpt2, Castor2, Plxna3, Kcnmb2, Ppp6r2, Kdelr1,
Spcs1, Pdcd4, Uap1, Syt13, Crip1, Gorasp2, Chrnb4, Slc29a4, Galr3, Pknox2, Suox, Wnt5a, Ephb2, Ret, Il31ra, Ddx50, Papss1, Klhl40, Pabir1, Dap, Iapp, Rab1a, Copz1, Nphp4, Tbrg1, Maged1,
Gramd1a, Macroh2a2, Pex39, Hsp90b1, Kcnk1, Tmem258, Limk1, Syvn1, Slit3, Fam174a, KIAA1614, Crem, Mamstr, Fkbp9, Keap1, Mapk15, Dbn1, Jmjd8, Ntrk2, Spg7, Tmem39a, Uso1, Selenos, Otud5, Tsku,
Lman2, Ykt6, Gmppb, Copg1, Sdk2, Csdc2, Elfn2, Mmd2, Slc12a5, Gcgr, Dusp5, Gba2, Cd200r1, Ergic1, Cep41, Gpat2, Pnma8a, Nptx1, Pkmyt1, Spon2, Pir, Lgi3, Mro, Sec61g, Casz1,
Wipi1, Dnajc3, Tmem263, Or13a1, Wdr90, Slc13a4, Bpgm, Rap1b, Bfar, Barx2, Fam20a, P3h4, Zer1, Grk3, Gria1, Itfg1, H3c13, Chmp5, Eri3, Arhgef9, Morf4l2, Cdc20, Adamtsl2, Sec61a1, Rxrb,
Akap3, Fkbp14, Tmem198, Cacfd1, Abhd15, Lynx1, Mycbp2, Dpagt1, Syt5, Swsap1, Asic1, Entpd3, Htr1d, Klb, Kcnh1, Lrrc73, Ogn, Nt5dc2, Galr1, Ap3m1, Aox1, Bcl6b, Scfd2, Bmp1, Rhobtb1,
Cdk5rap3, Clns1a, Spcs2, Slc25a53, Large2, Sct, Pgm3, Dad1, Atp2a3, Thbs3, St6gal1, Angptl1, Rapgef5, Vgf, Madd, Snap25, Apob, Cope, Zcwpw1, Elapor1, Nrde2, Wnk4, Prom1, Manf, Adora2a,
Rnase4, Exoc7, Elp4, Ctsf, Rasa3, Dennd2d, Mybph, Selenon, Copa, Vipr1, Fam114a1, Prkn, Impdh1, F8, Chst12, Rab5a, Nell1, Ehd1, Ampd2, Irak1, Trak1, Slc25a25, Hyou1, Lrrc59, Saxo6,
Gpr3, Apoa1, Tbl2, Prrt1, Scg3, Alg14, Arhgap24, Ssr2, Mast3, Cog1, Zdhhc22, Psmd2, Uba1, Scnn1b, Slc17a9, Erlec1, Rtl5, Anxa7, Jpt2, Trpm5, Cimip2a, Cldn11, Pcsk1, Gmpr, Agap2,
Pitpnm1, Cdkn2c, Zfhx2, Efemp2, Pdia4, Ldhd, Atcay, Fzr1, Mlec, Anxa5, Slc39a7, Scn4a, Nelfcd, Gng12, Fkbp11, Pkdcc, Kdelr3, Cck, Arf4, Ttr, Lrrc10b, Preb, Nmt1, Acot7, Rasl11a,
Rab33b, Ntn1, Rcn2, Gpr88, Ell2, Baiap2l2, Sec11c, Clec11a, Abca7, Pde9a, Aplp1, Abat, Wfs1, Zfp385b, C1qa, Jakmip1, Snx11, Dnajc12, Prss16, Stt3a, Babam2, Dpp6, Crispld2, Hadhb, Dhx40,
Fam167a, Cops3, Alcam, Dock2, Rasgrf2, Phactr1, Efhc2, Trappc9, Crhr1, Nap1l5, Zswim1, Osbpl2, Sec61b, Asb16, Brsk1, Ankrd35, Tmem169, H6pd, Rtn1, Golga5, Tpst2, Raver2, Fam161a, Matk, P4ha1,
Gale, Ucn3, Dusp6, Ece1, Mlh1, Txndc5, Calm3, Otogl, Ywhaz, Ubald2, Nucb2, Gnao1, Lgals12, Ikbip, Alg2, Six5, Pitpnm2, Serpini1, Pcsk2, Cdhr5, Hbegf, Trpc4ap, Notch1, Pabpc1l2b, Nsmf,
Fam20c, Rabl3, Fxyd7, Slc35d2, Ramp2, Cad, Pccb, pc, Ssr1, Cdk5r2, Ufl1, Ggcx, Timm17b, Igsf8, Erp44, Ppa1, Nedd4l, Crppa, Pappa2, Mitf, Ccdc184, Golt1b, H1f0, Pla2g6, Gnas,
Maco1, Derl3, Ufsp1, Ehd3, Rgs2, Sec23b, Acadvl, Hapln4, Tpst1, Ssr3, Myof, Arfgap1, Abca1, Rab2a, Barhl1, Pcp4l1, Socs2, Fam3c, Rrbp1, Vkorc1, Epcam, Rap1gap, Pim1, Tmem59l, Tfdp2,
Adamts4, Tmem59, Clxn, Atp6v0a2, Sec22b, Ahi1, Cd200, Chid1, Slc35b1, Anp32a, Tpd52, Slc37a4, Acvr2b, Ggh, Mnx1, Susd4, Serp1, Rint1, Cdr2, Ccpg1, Gpr153, Tubgcp2, Sfxn2, Smap2, Cul7,
Hopx, Gpr180, Ctxn2, Alg12, Plxnb1, Aass, Lman1, Trabd, Stk35, Disp2, Rab11fip4, Gpr119, Phf1, Fbxo8, Degs2, Grin2d, Ankle1, Dpp3, Cd44, Acad11, H1f1, Pax6, Tma7, Magt1, Prkar1a,
Oxtr, Eid2b, Gpr55, Pdia6, Tmem165, Hid1, Dapk3, Sema6b, Armh4, Kpna2, Pdxdc1, Calm1, Ypel4, Cyb561, Septin5, Slc38a5, Zfp488, Surf4, Ppp2r2b, Ficd, Cdh12, Cdh23, Mef2d, Prkaca, Fkbp2,
Ppp1r3f, Sar1a, Tmed9, Abcd3, Gjb4, Tmco6, Kcnd1, Srcin1, Creb3l3, Sdf2l1, Ccdc88b, Myo16, Tmem248, Pja1, Oat, Foxc1, Phldb1, Mycbp, Slc22a17, Saraf, Hspa12b, Gch1, Lfng, Cmbl, Rgs9,
Cand2, Cplx2, Copz2, Ttyh1, Tyro3, Fer1l6, Scfd1, Tpm1, Ufsp2, Bcl2l2, Adtrp, Def8, Hvcn1, Pdia3, Cd320, Cpm, Pdia5, Gosr2, Arhgef19, Tmed10, Upk3a, Ganab, Pdyn, Nme3, Pgghg,
Wars1, Mcfd2, Dnpep, Sgsm1, Cdc6, Dnajb11, Sik3, Iyd, Lingo1, Ptch2, Arf1, Tspan13, Tmem214, Spns2, Plekha6, Rab3a, Ergic2, Cbarp, Zcchc18, Myo15b, Tmed2, Ppt2, Rab3d, Pik3r5, Fem1a,
Ckap4, Nelfa, Ostn, Lrpap1, Fbxo41, Atp9a, fh, Dstn, Sema3b, Fam161b, Hp1bp3, Mmp14, Atp13a1, Srxn1, Slc25a22, Ccdc8, Tceal3, Sec24d, Abca4, Yipf2, Gtpbp1, Matcap1, Slc35a2, Mafa, Noazfp,
Grb14, Morf4l1, Stard13, Smarcc2, Twsg1, Pnma5, Sec16b, Pdhx, Selenof, Rab27a, Kcnh6, Bhlhe22, Btg3, Tomm40l, Asph, Itih1, Srprb, Spry4, Tusc3, Srpra, Nudt7, Cdc25a, Edem2, Bik, Cabp1,
Bet1, Anxa4, Fndc5, Ntn3, Sgpp2, Ddx41, St3gal1, Vwa1, Dnai2, Entpd7, Trp53i11, Adgra1, Gprasp3, Rcn3, Slc29a1, Lztfl1, Syt7, Pex5l, Dctn1, B3galt5, Shh, Ano8, Trpv1, Arhgap1, Prrc1,
Nfasc, Tes, Rab37, Necab2, Pde10a, Fgf14, Kirrel2, Glt8d1, Aptx, Pnma8b, Brinp2, Plk1, Pde2a, Kcnmb4, Rasgrp2, Khsrp, Gmppa, Wdr25, Nrxn2, Nusap1

Study: GSE184210
